4EGI-1_SW48
Homo sapiens, Harmonizome dataset Tahoe Therapeutics Tahoe 100M Perturbation Atlas

4EGI-1 perturbation in SW48 cell line (Tahoe Therapeutics)

Set type: drug perturbation
Association: gene-drug perturbation associations by differential expression of gene following drug perturbation
Measurement: gene expression by RNA-seq

Increased expression (100):
LAMC2, ITGA2, HMGA2, EEF2, EGFR, EGR1, ANXA1, PABPC1, HSPA8, SNX9, ITGB1, ACTG1, LAMA4, ITPKC, LAMB3, RCOR1, EMP1, RPL3, HSP90B1, LMO7, DSPP, SEMA3B, GAPDH, GPC5, RABGEF1,
AKAP9, HIVEP2, BRD2, RAPGEF2, DCBLD2, CLIP2, FTH1, PLAUR, SGMS2, POTEF, NDRG1, CTNNA1, OSBPL10, P4HA1, YWHAZ, UBC, HERC4, ZSWIM6, CDCP1, HSP90AB1, KLF5, FOS, EXT1, FBXO11, MYO5B,
NUP50, CREB5, USP9X, RPS2, FHL2, KRT8, ANXA2, EEF1G, ABR, SEC31A, HPGD, ABHD3, GCLC, S100A6, RPS13, PHLDA1, ARHGAP42, ATP2B1, HM13, DSG2, KLK10, IGFBP3, UGDH, CDK13, JARID2,
MBOAT2, S100A10, AKAP13, MACF1, TPM4, RPL17-C18orf32, DOCK5, GPRC5A, DSC3, VMP1, RPS17, NSD1, HOMER1, SCFD1, RPL10A, FERMT1, DCLK1, CALU, ABL2, LAMC1, EIF1, DSCAM, SRRM1, ZNF106, SEPTIN9

Decreased expression (100):
CD36, RAD51B, PTMA, IMMP2L, FHIT, RBM25, MGAT5, HNRNPA2B1, TAF1D, CD55, IER3, OXR1, TPT1, SYNE2, TEAD1, GPHN, TRA2A, RPS24, MTAP, PPFIBP1, RUNX2, PRELID2, CTDSPL, NT5DC3, SMYD3,
HDAC2, OSBPL3, CCSER1, ZNRF3, RBM39, EXOC4, VCL, GMDS, ACTN4, MSI2, NAP1L1, KDM3A, AGAP1, SERPINB1, MDM2, TOP1, TMSB10, PPP2R2A, DENND1A, ZMYM2, RNF43, RSRC1, TGFB2, CUX1, BBX,
KITLG, TBL1XR1, PALS2, FNDC3B, AOPEP, WDR43, CMSS1, PNISR, ERC1, MAP3K2, TJP1, OGA, PHIP, R3HDM1, HNRNPH1, TNFRSF10B, MED13L, DIAPH2, MIS18BP1, SREK1, SKAP1, TFRC, HP1BP3, RPL37A, PHF14,
SMC4, LUC7L3, HNRNPD, FRAS1, EWSR1, NF1, MAP4K5, NFIA, ACBD6, PTBP2, TUBB, EIF5B, MICAL3, G2E3, CENPF, NEK7, GNAT3, RSRC2, MARCHF6, TNPO1, PUM2, PARD3, ANK3, FAR1, HSPD1
